Organism: Homo sapiens
Source: Harmonizome dataset LINCS L1000 CMAP Signatures of Differentially Expressed Genes for Small Molecules
Set type: small molecule perturbation
Association: gene-small molecule associations by differential expression of gene following small molecule perturbation
Measurement: gene expression by L1000 assay

Increased expression (13):
- ALB (albumin)
- CLIC4 (CLIC family member 4)
- GALC (galactosylceramidase)
- HEBP2 (heme binding protein 2)
- MPO (myeloperoxidase)
- NPTX2 (neuronal pentraxin 2)
- PERP (p53 apoptosis effector related to PMP22)
- PRG2 (proteoglycan 2, pro eosinophil major basic protein)
- RHOB (ras homolog family member B)
- SFRP1 (secreted frizzled related protein 1)
- STC1 (stanniocalcin 1)
- TMEM158 (transmembrane protein 158)
- XIST (X inactive specific transcript)

Decreased expression (16):
ACTA2, EIF1AY, KDM5D, HPGD, RPL37A, TNFAIP2, DDX3Y, CRK, LPAR1, MAGEA6, 1060P11.3, ITGB5, XPO7, CTTN, MAGEA3, TMEM176B

Gene set: BRD-A10715913_SULPIRIDE_VCAP_6.0_h_10.0_um
